Set: levamisole-1410
Species: Homo sapiens
Database: Harmonizome dataset CMAP Signatures of Differentially Expressed Genes for Small Molecules
Set type: small molecule perturbation
Association: gene-small molecule associations by differential expression of gene following small molecule perturbation
Measurement: gene expression by microarray

Increased expression (100):
- AACS (acetoacetyl-CoA synthetase)
- AAMDC (adipogenesis associated Mth938 domain containing)
- ADA2 (adenosine deaminase 2)
- ADPRM (ADP-ribose/CDP-alcohol diphosphatase, manganese dependent)
- AHR (aryl hydrocarbon receptor)
- AKR1C1 (aldo-keto reductase family 1 member C1)
- ANKZF1 (ankyrin repeat and zinc finger peptidyl tRNA hydrolase 1)
- ARFGEF2 (ARF guanine nucleotide exchange factor 2)
- ARHGAP25 (Rho GTPase activating protein 25)
- ATP2C1 (ATPase secretory pathway Ca2+ transporting 1)
- AVPR1B (arginine vasopressin receptor 1B)
- BAHCC1 (BAH domain and coiled-coil containing 1)
- BAX (BCL2 associated X, apoptosis regulator)
- BAZ2A (bromodomain adjacent to zinc finger domain 2A)
- C4BPA (complement component 4 binding protein alpha)
- CALHM2 (calcium homeostasis modulator family member 2)
- CD79A (CD79a molecule)
- CD86 (CD86 molecule)
- CEACAM4 (CEA cell adhesion molecule 4)
- CFAP410 (cilia and flagella associated protein 410)
- COMT (catechol-O-methyltransferase)
- CYP27A1 (cytochrome P450 family 27 subfamily A member 1)
- DUSP2 (dual specificity phosphatase 2)
- EIF4E2 (eukaryotic translation initiation factor 4E family member 2)
- EIF4G3 (eukaryotic translation initiation factor 4 gamma 3)
- EML2 (EMAP like 2)
- EPHB2 (EPH receptor B2)
- EPOR (erythropoietin receptor)
- FBXO42 (F-box protein 42)
- FLNB (filamin B)
- GABRB2 (gamma-aminobutyric acid type A receptor subunit beta2)
- GLI3 (GLI family zinc finger 3)
- HECTD3 (HECT domain E3 ubiquitin protein ligase 3)
- HLA-DQB1 (major histocompatibility complex, class II, DQ beta 1)
- HSF1 (heat shock transcription factor 1)
- IDH3G (isocitrate dehydrogenase (NAD(+)) 3 non-catalytic subunit gamma)
- IL18 (interleukin 18)
- ILRUN (inflammation and lipid regulator with UBA-like and NBR1-like domains)
- KBTBD4 (kelch repeat and BTB domain containing 4)
- KIFC1 (kinesin family member C1)
- LDAF1 (lipid droplet assembly factor 1)
- LDLR (low density lipoprotein receptor)
- LILRB2 (leukocyte immunoglobulin like receptor B2)
- LOC729164
- LPAR1 (lysophosphatidic acid receptor 1)
- LRRC15 (leucine rich repeat containing 15)
- LY9 (lymphocyte antigen 9)
- MAP2K5 (mitogen-activated protein kinase kinase 5)
- MAP3K9 (mitogen-activated protein kinase kinase kinase 9)
- MAPKBP1 (mitogen-activated protein kinase binding protein 1)
- MDC1 (mediator of DNA damage checkpoint 1)
- MINK1 (misshapen like kinase 1)
- MLLT10 (MLLT10 histone lysine methyltransferase DOT1L cofactor)
- MST1 (macrophage stimulating 1)
- NAA80 (N-alpha-acetyltransferase 80, NatH catalytic subunit)
- NCS1 (neuronal calcium sensor 1)
- NTRK3 (neurotrophic receptor tyrosine kinase 3)
- NUDT1 (nudix hydrolase 1)
- OR2F1 (olfactory receptor family 2 subfamily F member 1)
- PADI4 (peptidyl arginine deiminase 4)
- PCSK7 (proprotein convertase subtilisin/kexin type 7)
- PEX11A (peroxisomal biogenesis factor 11 alpha)
- PIAS3 (protein inhibitor of activated STAT 3)
- PITPNA (phosphatidylinositol transfer protein alpha)
- PMM2 (phosphomannomutase 2)
- PPM1A (protein phosphatase, Mg2+/Mn2+ dependent 1A)
- PPP1R16B (protein phosphatase 1 regulatory subunit 16B)
- PPP1R7 (protein phosphatase 1 regulatory subunit 7)
- PTMA (prothymosin alpha)
- RANBP3 (RAN binding protein 3)
- RARA (retinoic acid receptor alpha)
- RNF24 (ring finger protein 24)
- RPL13P5 (ribosomal protein L13 pseudogene 5)
- RSL1D1 (ribosomal L1 domain containing 1)
- SEMA6B (semaphorin 6B)
- SHFL (shiftless antiviral inhibitor of ribosomal frameshifting)
- SLC12A4 (solute carrier family 12 member 4)
- SLC36A1 (solute carrier family 36 member 1)
- SLC8B1 (solute carrier family 8 member B1)
- SND1-IT1 (SND1 intronic transcript 1)
- SPRY1 (sprouty RTK signaling antagonist 1)
- STAT1 (signal transducer and activator of transcription 1)
- SUZ12P1 (SUZ12 pseudogene 1)
- TCF4 (transcription factor 4)
- TEDC2 (tubulin epsilon and delta complex 2)
- TIMM44 (translocase of inner mitochondrial membrane 44)
- TK2 (thymidine kinase 2)
- TMEM184B (transmembrane protein 184B)
- TNFRSF13B (TNF receptor superfamily member 13B)
- TPD52L1 (TPD52 like 1)
- TXNL4A (thioredoxin like 4A)
- TYMP (thymidine phosphorylase)
- VENTX (VENT homeobox)
- WDR13 (WD repeat domain 13)
- ZC3H12A (zinc finger CCCH-type containing 12A)
- ZFYVE9 (zinc finger FYVE-type containing 9)
- ZGPAT (zinc finger CCCH-type and G-patch domain containing)
- ZNF671 (zinc finger protein 671)
- ZNF771 (zinc finger protein 771)
- ZNF821 (zinc finger protein 821)

Decreased expression (98):
PIGK, RCBTB2, TFB2M, HDAC4, CER1, MFHAS1, RSL24D1, MRPL33, OAT, INO80D, CSNK1G3, AZI2, MCTP1, SPIN1, RPL23AP32, SLC19A2, ATF1, XPC, ATAD2, CETN3, ZNF268, ZNF175, UBE2NL, DUSP12, PDCD10,
TMBIM4, FAM8A1, TRIM26, TMEM38B, DCP2, ERMP1, DLEU1, MMP2, IL2RG, AP5M1, GTF2H4, ZNF140, TUBA3D, CPAP, DPYD, POTEKP, DDB2, DMTF1, DNAJB14, TBL1XR1, MFSD12, ABCF3, CYTH2, SPRING1, TMA16,
ZEB2, RAP1A, MTG1, SP3, MNS1, PLA2G12A, DENND4A, PPIP5K2, SLC50A1, ACADM, CD302, MORC3, FANCF, BCORL1, CPOX, HIVEP1, LYRM2, ADAM9, KIF20B, RSF1, CD2AP, CD38, SEC22A, CSGALNACT2, TMEM183A,
PAQR3, ANKRA2, PAGR1, FTH1P5, KIAA0753, SHTN1, STX4, GTF2F2, SKIC3, CHPT1, POLI, MSH2, TAF15, MED23, NEIL3, KIF18A, CIC, GALNT11, SKIC2, TNFRSF12A, GPATCH2, LETMD1, ZDHHC6
